Organism: Homo sapiens
Source: Harmonizome dataset Carcinogenome Chemical Perturbation Carcinogenicity Signatures
Set type: small molecule perturbation
Association: gene-small molecule perturbation associations by differential expression of gene following small molecule perturbation
Measurement: gene expression by L1000 assay

Increased expression (50):
- LCN2 (lipocalin 2)
- AMDHD2 (amidohydrolase domain containing 2)
- PPARG (peroxisome proliferator activated receptor gamma)
- ADRB2 (adrenoceptor beta 2)
- C2CD2 (C2 calcium dependent domain containing 2)
- STIMATE (STIM activating enhancer)
- CBR3 (carbonyl reductase 3)
- EVL (Enah/Vasp-like)
- ST3GAL5 (ST3 beta-galactoside alpha-2,3-sialyltransferase 5)
- SNAP25 (synaptosome associated protein 25)
- GPER1 (G protein-coupled estrogen receptor 1)
- CEBPZ (CCAAT enhancer binding protein zeta)
- RRS1 (regulator of ribosome synthesis 1)
- ABHD6 (abhydrolase domain containing 6, acylglycerol lipase)
- PMM2 (phosphomannomutase 2)
- F8A2 (coagulation factor VIII associated 2)
- SETD1B (SET domain containing 1B, histone lysine methyltransferase)
- ENOX1 (ecto-NOX disulfide-thiol exchanger 1)
- COQ8A (coenzyme Q8A)
- BAX (BCL2 associated X, apoptosis regulator)
- TBXA2R (thromboxane A2 receptor)
- CCNF (cyclin F)
- KIFBP (kinesin family binding protein)
- DDX42 (DEAD-box helicase 42)
- LUC7L (LUC7 like)
- CCDC85C (coiled-coil domain containing 85C)
- HMGCL (3-hydroxy-3-methylglutaryl-CoA lyase)
- UBE4A (ubiquitination factor E4A)
- PIGB (phosphatidylinositol glycan anchor biosynthesis class B)
- PRPF8 (pre-mRNA processing factor 8)
- WDR5B (WD repeat domain 5B)
- HS2ST1 (heparan sulfate 2-O-sulfotransferase 1)
- SERPINA5 (serpin family A member 5)
- TBC1D13 (TBC1 domain family member 13)
- IKZF1 (IKAROS family zinc finger 1)
- RNF34 (ring finger protein 34)
- DYNLT3 (dynein light chain Tctex-type 3)
- RNPS1 (RNA binding protein with serine rich domain 1)
- ADGRD2 (adhesion G protein-coupled receptor D2)
- MGMT (O-6-methylguanine-DNA methyltransferase)
- SART3 (spliceosome associated factor 3, U4/U6 recycling protein)
- ARL6IP1 (ARL6 interacting reticulophagy regulator 1)
- DEXI (Dexi homolog)
- CLPB (ClpB family mitochondrial disaggregase)
- SH2B3 (SH2B adaptor protein 3)
- TP53TG5 (TP53 target 5)
- DENND1A (DENN domain containing 1A)
- GYG1 (glycogenin 1)
- MFAP1 (microfibril associated protein 1)
- OXR1 (oxidation resistance 1)

Decreased expression (52):
- PCNA (proliferating cell nuclear antigen)
- TLCD3A (TLC domain containing 3A)
- HSD17B11 (hydroxysteroid 17-beta dehydrogenase 11)
- VAT1 (vesicle amine transport 1)
- LSM5 (LSM5 homolog, U6 small nuclear RNA and mRNA degradation associated)
- IARS2 (isoleucyl-tRNA synthetase 2, mitochondrial)
- ST6GALNAC2 (ST6 N-acetylgalactosaminide alpha-2,6-sialyltransferase 2)
- CCNB1 (cyclin B1)
- HMG20B (high mobility group 20B)
- TARBP1 (tRNA guanosine 2 -O-methyltransferase TARBP1)
- PCCB (propionyl-CoA carboxylase subunit beta)
- SUPV3L1 (Suv3 like RNA helicase)
- DNAJC15 (DnaJ heat shock protein family (Hsp40) member C15)
- BLCAP (BLCAP apoptosis inducing factor)
- LOC124907782 (dual specificity protein phosphatase 22)
- TFCP2L1 (transcription factor CP2 like 1)
- SEC61G (SEC61 translocon subunit gamma)
- RBM34 (RNA binding motif protein 34)
- DHRS11 (dehydrogenase/reductase 11)
- NDUFAF4 (NADH:ubiquinone oxidoreductase complex assembly factor 4)
- MRPL11 (mitochondrial ribosomal protein L11)
- ARL4A (ARF like GTPase 4A)
- PLEKHJ1 (pleckstrin homology domain containing J1)
- MCUB (mitochondrial calcium uniporter dominant negative subunit beta)
- MAPK13 (mitogen-activated protein kinase 13)
- ACLY (ATP citrate lyase)
- RFC2 (replication factor C subunit 2)
- CCND2 (cyclin D2)
- PODNL1 (podocan like 1)
- EIF5 (eukaryotic translation initiation factor 5)
- SUCLG2 (succinate-CoA ligase GDP-forming subunit beta)
- MSN (moesin)
- NAALADL1 (N-acetylated alpha-linked acidic dipeptidase like 1)
- SNRPE (small nuclear ribonucleoprotein polypeptide E)
- GTF2H5 (general transcription factor IIH subunit 5)
- SOAT2 (sterol O-acyltransferase 2)
- DDX5 (DEAD-box helicase 5)
- SSBP1 (single stranded DNA binding protein 1)
- NTS (neurotensin)
- COA3 (cytochrome c oxidase assembly factor 3)
- ITGB1BP1 (integrin subunit beta 1 binding protein 1)
- TPST2 (tyrosylprotein sulfotransferase 2)
- DDRGK1 (DDRGK domain containing 1)
- TMEM134 (transmembrane protein 134)
- DAPP1 (dual adaptor of phosphotyrosine and 3-phosphoinositides 1)
- MARCHF8 (membrane associated ring-CH-type finger 8)
- LOC107986346 (mitochondrial import receptor subunit TOM7 homolog)
- EPS8L3 (EPS8 signaling adaptor L3)
- KBTBD2 (kelch repeat and BTB domain containing 2)
- H2AZ1 (H2A.Z variant histone 1)
- CAVIN1 (caveolae associated protein 1)
- AOC2 (amine oxidase copper containing 2)

Set: CRCGN011_HEPG2_24H:D07
n-vinylpyrrolidone-2 39.6 um perturbation at 24 h in HEPG2 (Carcinogenome)
